Organism: Homo sapiens
Source: Harmonizome dataset LINCS L1000 CMAP CRISPR Knockout Consensus Signatures
Set type: gene perturbation
Association: gene-gene associations by differential expression of gene A following perturbation of gene B
Measurement: gene expression by L1000 assay

Increased expression (250):
RAI14, IFI27, DIPK1A, MFAP5, TIMP3, ECM1, SERPINF1, RGS4, BAMBI, LTF, FXYD3, POSTN, ADH1B, AKR1C2, FN1, DCN, GPNMB, AMIGO2, LUM, AHNAK2, C3, C14orf132, TUBB2A, THBS2, S100P,
ASPN, AKAP12, HEY1, TSPAN1, GRIA2, TRIB2, MX1, ISG20, DERA, MSMB, ISG15, C1S, RCAN1, CEMIP, RPS4Y1, RAMP1, SAT1, CTSK, HTR2B, LMCD1, SERPINB2, SAMD4A, FLRT3, OAS1, TPM2,
AKR1C3, SRPX, GPRC5A, PLAT, BCL2A1, CFB, TSPAN7, GJA1, RNH1, MLLT11, CSTA, BCHE, SORBS1, CCN2, IFI44L, MX2, SEMA5A, ALDH3A1, COL11A1, CEL, ACTA2, RSAD2, IRF7, MLPH, RFTN1,
AKR1C1, KDM5D, CHST15, ATF3, COG7, SERPINB9, MOXD1, IFIT1, SRC, GALNT14, TSPAN13, SNAP25, TRIM22, MYH10, MIA, GSDME, HNMT, NME4, MMP11, THBS1, OLFML2A, INHBA, IFI6, FXYD6, CD83,
ST6GAL1, CTSH, KYNU, CP, HPGD, HLA-B, GATA6, SCD5, SNCA, EGR2, LAMB1, LMO3, CMAHP, JAG1, ANOS1, PNMA2, GNAS, FKBP1B, DAPK1, SLC39A14, RGS1, ARHGEF10, LAMC2, VSNL1, NPY1R,
GPX1, H2AC6, NNMT, LAMA4, SPOCK1, CD200, NOP53, RUBCNL, MMP19, OLFML3, YPEL5, PTGIS, HAND2-AS1, SUGCT, GPX7, BEX4, A2M, COLEC12, CNN1, S100B, UBE2L6, EGR1, UCHL1, CNP, PODXL,
ECM2, LMOD1, GARRE1, NEDD9, PHACTR1, DYNLL1, PLP1, ADM, GPR137B, USP18, GREM1, GAS1, SMYD3, SERPINA3, DUSP2, S100A8, CD59, CDKN1A, SCRG1, CFI, KRT6A, ADH5, NT5E, CYP27A1, SPARC,
CES1, IL1RN, KRT19, MARCKSL1, ISLR, OXTR, CXCL10, LXN, EGR3, PLN, PMP2, RHOH, ZMAT3, MS4A4A, RET, EMX2, NDUFA9, COL10A1, AOPEP, F3, GABRP, TRIAP1, ANXA2, STX7, SARS1,
SYT1, EPS8L2, GYPC, SPRED2, GPI, CREG1, OPHN1, FAXDC2, PSMB9, GBP1, IER5, PMP22, PPP1R15A, IL33, SLC2A10, PSCA, IFI44, DMD, SEMA3C, CEACAM5, KCNJ8, LY86, SWAP70, MUC5AC, IRF9,
GPRC5B, RGL1, APOD, MFGE8, CYP1B1, DENND2B, IFI35, ATF4, EPYC, SNAI2, TGFBI, FGB, DDX42, MAP1LC3B, EIF4E2, KMO, SLC1A1, MAP4K4, MUC5B, OAS2, PPP1R3C, PNMA8A, SDC1, FERMT2, CDK2AP1

Decreased expression (250):
LSM5, SORL1, NPTX2, BLTP2, DHRS2, CCP110, NBPF10, ZBTB18, ARG2, TPD52, SLC25A13, PEG10, ATAD2, TBC1D31, SLC38A1, OLFM4, ADD3, TBL1X, TGFBR2, TOB1, CFD, FGFR1, DLK1, HSPA4L, NFIB,
IMPA2, GNA11, TARP, RDH11, HOXC6, PPP2R5E, BRD4, IGF2BP3, PBX3, TMT1A, MAN2A1, GDE1, MAP7, MGLL, KIF20A, HACD3, MYBL1, PTGER4, S100A11, RASA4, APLP2, HSD11B1, USP48, FAM120A, SPAG5,
HELLS, KIF14, DAZAP1, MMP3, MGAM, PCSK5, FKBP5, CDC42, RTN3, SC5D, RPS6KA5, PSPH, SCRIB, RTN4, DEFB1, CHEK1, S100A2, SIRT3, CTSZ, UBE2E3, SLC35F2, GPSM2, ZBTB16, PBK, DPYD,
OIP5, WWC3, NFIC, PDE10A, MNDA, RACGAP1, LMAN1, TMBIM6, TBL1XR1, MICB, DUSP7, CREBZF, GGCT, SPC25, LRRFIP1, CDA, RBM47, OSMR, SH3BGRL3, LMNB2, HPRT1, KLK7, FAM13A, MAD2L1, KIF18B,
PAQR3, SLIT2, SORD, SLCO3A1, E2F2, SPIN1, MGAT4B, E2F8, DBF4, ESYT1, HNRNPA2B1, MBNL1, DEFA6, IL7R, CTSS, NCOA2, MSH2, AVL9, CKS2, GPR37, COXFA4L2, CPOX, XPOT, CLPX, SRD5A1,
SCAF11, NDC80, AMMECR1, PDE8A, APH1A, PLAAT4, H2AX, SAP30, AHNAK, CELF1, TNPO3, ITPR1, EIF4G1, YEATS4, MPO, RBL2, MYB, ARMC1, GAREM1, HYOU1, ZBTB35, MAPK1, FRYL, HOXB6, PCNX4,
NPR3, EXOC5, CCT6A, PRPF4, KIF11, THOC2, LMNB1, EXPH5, NFATC3, EP300, SARAF, NUCKS1, PRKCB, IARS2, NSMAF, CBX5, LAPTM4B, CCNE2, RPRD1A, STAG2, GAL, GRAMD1B, CCR2, ING2, SCAMP4,
SMARCC2, AGPAT5, GALNT3, DEFA5, LAMP2, DHCR24, MBOAT2, LDOC1, TMOD3, F2RL1, TACC3, SPTSSA, PKP2, ECT2, PAK2, KCTD12, MAP3K5, ARID1A, NAA40, SEMA3A, DGKZ, GALNT2, ARL6IP1, ZNF432, PDPK1,
MCTP2, AHCYL1, NOTCH2NLA, ADIRF, CPSF1, DSG1, EIF1AX, MCM4, TERF1, NBL1, CYP51A1, RAD21, SIK3, GUCY2C, PRKDC, NTAQ1, CHI3L1, MYO5C, LPIN2, ANP32E, ACAT2, CDS1, BRD2, MAPK9, CLEC11A,
ENOPH1, MCTP1, SLC6A3, ICMT, NMU, NETO2, SRP9, FGL2, HACD2, KRT18, PPARG, DACH1, SUN1, INHBB, GLIPR1, AKR1B1, CASP4, SGPP1, ITM2A, PMM2, SOAT1, DPY19L4, PWWP3A, MINK1, TNFRSF25

Gene set: FDX2
Link: https://ncbi.nlm.nih.gov/gene/112812
